RORA KO MOUSE GSE23736 CREEDSID GENE 1155 DOWN
Mus musculus (genes given as human orthologs), ChEA3 benchmark signatures

Content: genes that go down after a single transcription factor is knocked out, knocked down or overexpressed (GEO study)

Genes (292):
CST3, PRXL2B, EHD4, ANXA2, YWHAQ, ALDH1L1, CSTB, CAPG, SELENOF, PLS3, SPARC, SRI, UBC, LDHA, S100A10, SERINC1, DBP, ITM2B, H3-3A, VIM, RAMP2, LUM, LAMC1, SQSTM1, ZYX,
LPL, CALM2, CFB, RARRES2, ARHGAP25, CORO1A, DDR1, FSTL1, COL6A1, PFKFB4, ADGRE1, LILRB1, C4B, PSMB10, WDR1, NEDD8, TAPBP, HILPDA, MEST, PTPRA, LPGAT1, EFHD2, TMED3, ERP29, GNG5,
TPM4, ITGB5, MT2A, MXRA8, HMGCS1, SDCBP, CCL11, ALDH3B1, RHEB, LEP, PEPD, H2BC14, DDIT4, CLEC10A, COL4A2, EVL, PLPP3, ATP13A2, PLA1A, NRROS, PTGR1, RHOC, GYG1, ANXA1, BCAR3,
SERF1A, DOK2, JUNB, CLIC1, CTSL, NPR3, HFE, SCPEP1, TUBA4A, C1QC, COL4A1, GSTO1, TUBA1A, ARPC1B, LMO4, DEGS1, COTL1, TUBB2A, GPT, IGHM, P4HB, HEXA, GNG11, MPP1, UBD,
LY86, NPTN, ARHGEF38, HSPA8, IFNGR1, RPL17, HP, RPS8, SUMO1, CTSD, CTSH, CD52, CARHSP1, MRPS6, MAP7D1, PALLD, LAMTOR3, RNF11, PCOLCE2, CRIP1, FHL1, ADAM8, COL1A2, GPC1, ADGRE5,
PGAM1, SEM1, LCTL, S100A4, TMSB4X, THYN1, AP1S1, ORM1, PAQR9, TDRD7, PRELP, LBP, TAGLN2, SERPING1, C3, MPEG1, STMN1, TYROBP, SAA3P, UNC119, PGK1, CAVIN3, SDF2, MYO1G, SEC22B,
RPL6, CYB5B, ATP6V1F, HEBP1, ACTR3, TIMP2, RAN, NAAA, SEPTIN9, MIEN1, LRPAP1, MOGAT2, CD63, PLIN2, NME2, MMD, LAMP1, BLNK, ADSS1, LGALS3, CTSS, SUB1, COL5A3, CRIP2, HSPA5,
VKORC1, H2BC12, HMOX1, RER1, PSAP, FBL, TSPAN17, SAR1A, CRLF2, POSTN, EMP3, CLTA, CCL2, PIGS, CYBA, GYS2, F13A1, DAP, RPS27L, H2BC4, PSMA1, GAMT, TUBA1C, TMED9, IGF1,
MORF4L2, SELENOP, LGMN, DAZAP2, SERF2, COL3A1, CD93, PPIC, UBB, LGALS3BP, PGD, YWHAH, NNMT, FN1, SRGN, SLC25A10, CAPZB, H2BC1, LAMTOR1, SERPINF1, LMNA, SPCS1, NPC2, CTSB, POLR2G,
C1QA, MSRB1, FADS3, RAB29, OLFM1, TPI1, DCTN3, OXCT1, PRPS1, COL5A2, CCL8, DGAT2, HMGN2, CKAP4, CD34, SERPINH1, TUBB6, S100A6, DAXX, MYLK, CTSZ, MRAP, MFGE8, LRG1, MAGED1,
SH3BGRL3, S100A11, TPT1, ANXA5, ANGPTL4, ARPC2, RPL22L1, SEC61G, ERCC3, METRNL, COL5A1, CD74, AKR1A1, PLEKHO1, HMGA1, HPRT1, TIMP3, RPL10, GRN, PLBD1, ACTG1, EBP, POMP, COL1A1, PLD3,
PCNA, CFP, MTARC1, TREM2, PCBD1, IGFALS, PRNP, ALDOA, ORM2, LARS2, ALOX5AP, AHSA1, CSF2RA, TMED10, SOD2, SEC61B, TUBA1B
